Differentially Expressed Genes In Cortex Of 6 Mon HD Q140 Mice Vs Q20 GSE78272
Homo sapiens, Enrichr library HDSigDB Human 2021

Study: GSE78272
Set type: gene signatures collected for Huntington's disease research
Resource: https://www.hdinhd.org/

Genes (617):
ABAT, ABCA8, ABCC12, ABHD3, ABLIM3, ABTB2, ACHE, ACLY, ACSL5, ACTN2, ACVR1C, ADAM11, ADAM12, ADAMTS19, ADAMTS20, ADAMTS3, ADCY1, ADCY5, ADCY6, ADCY8, ADORA2A, ADRA2B, ADRA2C, AHCYL1, AKAP9,
ALDH5A1, ALOXE3, AMIGO2, AMOTL1, ANAPC5, ANKK1, ANKRD29, ANKRD6, ANKRD63, ANO3, ANTXR2, AP1M2, AP1S2, AP3B2, APBA1, AREL1, ARFGAP1, ARG2, ARHGAP26, ARMC2, ARNT2, ARPP19, ARPP21, ARRDC3, ASIC1,
ASIC4, ASPA, ATP8B1, ATP8B2, AVP, B3GALT5, B3GNT2, BAG5, BAIAP2, BCL11B, BCR, BEAN1, BEND7, BFSP2, BGLAP, BHLHE22, BOC, BRD9, C2CD2L, CA10, CA11, CA2, CACNA1H, CACNA2D2, CACNB2,
CACNG4, CAMK2B, CARTPT, CASKIN2, CASP1, CAV2, CCAR1, CCDC136, CCDC187, CCKAR, CCM2, CCN3, CCP110, CD34, CD4, CDC25B, CDH20, CDR1, CFTR, CHAT, CHGA, CHN2, CHRD, CHRM2, CHRNA3,
CHST11, CHST15, CKB, CLDN11, CLEC12A, CLIC4, CLIP4, CLMP, CLSPN, CLSTN2, CNIH3, CNP, CNST, COL23A1, COL26A1, COL5A1, COL7A1, COQ10A, CORO1A, CPNE5, CRHBP, CRYBG3, CTPS2, CYLD, CYP2S1,
CYP4X1, DACH1, DCLK3, DENND3, DESI1, DLX5, DLX6, DLX6-AS1, DOCK10, DOCK9, DRAM2, DRC1, DRD1, DRD2, DRD3, DRP2, DSG1, DTL, DTX4, EFHD1, EFNB3, EFR3A, ELMO1, ELMOD1, ELOVL5,
ENDOD1, ENDOU, ENO2, ENPP4, ENTPD3, EPYC, ERBB3, ERBIN, ERMN, ERO1B, ESPN, ETNPPL, EYA1, FA2H, FAAH, FADS3, FAH, FAM171A1, FAM184A, FAM20C, FAT4, FBXO34, FERMT1, FGF11, FGF3,
FNDC9, FOXP2, FRMD7, FUT2, FUT2BP, FYB2, GABRG3, GAD1, GAD2, GALNT11, GALNT17, GATM, GBX1, GBX2, GDNF, GDPD5, GJC3, GLS, GNAL, GNB5, GNG2, GNG7, GNS, GPC4, GPD1L,
GPD2, GPR149, GPR153, GPR6, GPR83, GPR88, GPRC5B, GPRIN3, GRIK2, GRK3, GRM2, GRM4, GRP, HDAC10, HDAC9, HJURP, HOOK3, HPCA, HTR1B, HTR1D, HTR4, HTR5A, HTR6, HTT, HUNK,
ID4, IDO1, IGFBP5, IGFBPL1, IGFN1, IKZF3, IL20RA, IL33, ILDR2, IMPG1, INF2, INPP5A, INPP5F, INSYN2B, ISL1, ISOC1, ITGA4, ITGB1BP1, ITIH3, IVNS1ABP, JAKMIP3, JSRP1, KAZN, KCNA1, KCNA5,
KCNAB1, KCNC2, KCNC4, KCNIP1, KCNIP2, KCNIP4, KCNJ10, KCNT2, KCTD1, KIF13B, KIF17, KIT, KLHL1, KLHL13, KLHL2, KLHL29, KNDC1, KRIT1, KRT10, KRT12, LAMA4, LAMC2, LBHD2, LCT, LDHB,
LGR5, LHX5, LHX8, LINGO3, LONRF3, LPAR1, LRRC1, LRRC10B, LRRK2, LRRN2, LRRTM3, LRTM2, LSS, LTK, LYST, MAL, MAML3, MAP3K1, MAP3K9, MARCHF1, MARCHF4, MARS1, MBP, MCTP1, MDGA1,
MEF2C, MEIS1, MEIS2, MET, MIAT, MLIP, MME, MOBP, MPDZ, MPPED1, MTERF2, MTURN, MYRF, NACC2, NCALD, NDRG2, NDRG4, NEFH, NELL2, NETO1, NEXN, NFATC2, NFYC, NGEF, NGFR,
NINL, NKX2-1, NLRP10, NMBR, NPTXR, NPY1R, NR2F1, NRBP2, NRXN1, NSG1, NT5DC3, NT5E, NTN1, NTNG1, NTRK1, NTS, NTSR1, NUDT14, NUDT4, NWD2, ONECUT2, OPRK1, OR2Y1, OSBPL8, P2RX4,
PACS2, PAK5, PAM, PAMR1, PAPLN, PATJ, PBX3, PCBP3, PCP4, PCP4L1, PDE10A, PDE1B, PDE1C, PDE7B, PDE8A, PDK1, PDLIM2, PDXK, PDYN, PDZD2, PDZRN3, PEG10, PEG3, PELI2, PENK,
PFKFB4, PHACTR1, PHEX, PIAS3, PIK3C2B, PIP4K2A, PKD1L3, PKD2L1, PLA2G4E, PLCH1, PLD5, PLEKHA7, PLEKHD1, PLEKHG4, PLK5, PLP1, PLPPR1, PLS1, POFUT1, POU3F4, PPP1CC, PPP1R1B, PPP1R2, PPP1R2B, PPP1R2P1,
PPP2R2A, PPP2R5D, PPP4R4, PPTC7, PRCP, PRDM8, PRIMA1, PRKAR2B, PRKCG, PRKCH, PRPH, PRR13, PRR18, PRR36, PTCH1, PTGER3, PTMA, PTPN11, PTPN5, PTPN7, PTPRK, PTPRVP, PWWP2B, QDPR, QKI,
RAP1GAP, RAP1GAP2, RARB, RASD2, RASGRP2, RASL10B, RBMX, REM2, RERG, RET, RGS2, RGS8, RGS9, RHBDL3, RHEBL1, RIC8B, RIF1, RNASEL, RNF144B, RRAGD, RSAD1, RSKR, RTL5, RXFP1, RXRG,
RYR1, RYR2, RYR3, S100PBP, SACK1D, SATB1, SCAMP5, SCCPDH, SCD, SCG2, SCGN, SCN4B, SCNN1A, SCRT2, SEMA4F, SEMA5B, SEPTIN9, SERPINA9, SERPINB1, SERTAD4, SERTM1, SESTD1, SEZ6, SFPQ, SH2D5,
SH3RF2, SHC2, SHISA5, SHISA8, SHISA9, SHOX2, SHROOM2, SIX3, SLAIN1, SLC10A4, SLC22A3, SLC25A5, SLC26A8, SLC29A1, SLC30A3, SLC32A1, SLC35D3, SLC35F5, SLC38A10, SLC4A11, SLC5A7, SLC60A1, SLC6A11, SLC6A7, SLC7A8,
SLC8A3, SLCO5A1, SLIT1, SLITRK6, SLMAP, SMARCD3, SMPD3, SOX1, SOX1-OT, SP7, SP8, SP9, SPATA13, SPOCK3, SPRN, SRGAP1, ST8SIA2, ST8SIA3, STARD10, STC1, STK26, STK32A, STMN4, STRIP2, STRN,
STX1A, SV2C, SYNDIG1L, SYT16, SYT6, SYT7, TAC1, TACR1, TACR3, TAFA1, TAFA2, TBATA, TBC1D16, TBC1D25, TBC1D4, TBC1D8, TCF24, TCF4, TCF7, TENM2, TESC, TFR2, TGFA, TGM3, TH,
THEM6, TIAM2, TMEM117, TMEM145, TMEM158, TMEM254, TMEM44, TMEM63A, TMEM91, TMOD1, TMPRSS9, TOMM70, TOP1, TOX, TPBG, TRAFD1, TRAIP, TRHDE, TRIM3, TRIM59, TRPM4, TRPV2, TSHZ1, TSHZ2, TSHZ3,
TSPAN2, TSPEAR, TTC13, TUBGCP2, TUNAR, TXNRD1, UBL3, UFSP1, UGT8, UNC13B, UNC13C, UNC5B, UNC79, UPB1, USP43, VILL, VIP, VIPR2, VPS8, WNK4, WNT2, WNT9A, WRN, WSCD2, YIPF2,
YPEL1, YPEL2, ZBTB20, ZDHHC14, ZFHX3, ZFHX4, ZIC1, ZIC3, ZMAT4, ZNF207, ZNF367, ZNF503, ZNF516, ZNF697, ZNF780A, ZNF780B, ZRANB3
